Organism: Homo sapiens
Source: Enrichr library LINCS L1000 Chem Pert
Set type: genes differentially expressed after treatment with a drug or compound
Resource: https://clue.io/

Up-regulated or higher (20):
APOE BAZ2A BNIP3 C11orf71 CA5BP1 CDKN2A CHD8 CYP3A43 EDA FAM234B FGA GDI2 GOLGB1 HSPH1 IGHM MELK NPR2 PODNL1 PTK2B REG1CP

Down-regulated or lower (3):
- ASAH1 (N-acylsphingosine amidohydrolase 1)
- H2BC8 (H2B clustered histone 8)
- BABAM2 (BRISC and BRCA1 A complex member 2)

Gene set: CPC013 PC3 24H-BRD-K80346834-10.0
